# Gene inhibition increases drug sensitivity in LK-2, AZD5576 (CDK9i) 3.0 µM

Organism: Homo sapiens
Source: BioGRID ORCS
Library: CRISPRi-v2 (inhibition) (CRISPRi, inhibition, dCas9-KRAB)
Format: Pool, phenotype screen
Genes scored: 18788
Analysis: MaGeCK
Hit criterion: Score.2 (p-Value) < 0.01 AND Score.3 (FDR) < 0.25
Study: Kabir S (2019), PMID 31294695

Phenotypic readout: cell proliferation|Inhibition of hit genes resensitize LK-2 cells to CDK9 inhibition as determined by loss of viability measured by level of apoptosis (FACS sorting based on presence of fluorescent marker)

Hits (110):
- PRRC2A (proline rich coiled-coil 2A): MaGeCK Score 1.88e-10
- EIF3H (eukaryotic translation initiation factor 3 subunit H): MaGeCK Score 1.72e-09
- ABHD16A (abhydrolase domain containing 16A, phospholipase): MaGeCK Score 4.01e-09
- CUL5 (cullin 5): MaGeCK Score 1.64e-08
- SAMD4B (sterile alpha motif domain containing 4B): MaGeCK Score 3.27e-08
- UPF1 (UPF1 RNA helicase and ATPase): MaGeCK Score 8.86e-08
- EIF3M (eukaryotic translation initiation factor 3 subunit M): MaGeCK Score 3.42e-07
- RNF7 (ring finger protein 7): MaGeCK Score 9.27e-07
- PNISR (PNN interacting serine and arginine rich protein): MaGeCK Score 1.18e-06
- CACNG3 (calcium voltage-gated channel auxiliary subunit gamma 3): MaGeCK Score 1.5e-06
- AARS1 (alanyl-tRNA synthetase 1): MaGeCK Score 1.62e-06
- VDAC2 (voltage dependent anion channel 2): MaGeCK Score 3.15e-06
- GIGYF2 (GRB10 interacting GYF protein 2): MaGeCK Score 3.18e-06
- VGLL3 (vestigial like family member 3): MaGeCK Score 5.49e-06
- SETD2 (SET domain containing 2, histone lysine methyltransferase): MaGeCK Score 6.01e-06
- NXT1 (nuclear transport factor 2 like export factor 1): MaGeCK Score 7.97e-06
- E2F7 (E2F transcription factor 7): MaGeCK Score 8.8e-06
- EIF4G2 (eukaryotic translation initiation factor 4 gamma 2): MaGeCK Score 9.81e-06
- SRSF7 (serine and arginine rich splicing factor 7): MaGeCK Score 1.11e-05
- KCNA7 (potassium voltage-gated channel subfamily A member 7): MaGeCK Score 1.24e-05
- MCTS1 (MCTS1 re-initiation and release factor): MaGeCK Score 1.27e-05
- PTCHD1 (patched domain containing 1): MaGeCK Score 2.43e-05
- TMEM44 (transmembrane protein 44): MaGeCK Score 2.63e-05
- ING1 (inhibitor of growth family member 1): MaGeCK Score 2.94e-05
- AKAP13 (A-kinase anchoring protein 13): MaGeCK Score 3.14e-05
- SYF2 (SYF2 pre-mRNA splicing factor): MaGeCK Score 4.28e-05
- KCNC3 (potassium voltage-gated channel subfamily C member 3): MaGeCK Score 4.48e-05
- ARIH2 (ariadne RBR E3 ubiquitin protein ligase 2): MaGeCK Score 5.27e-05
- LEMD3 (LEM domain containing 3): MaGeCK Score 5.35e-05
- ZNF599 (zinc finger protein 599): MaGeCK Score 6.19e-05
- SKIL (SKI like proto-oncogene): MaGeCK Score 6.21e-05
- NIF3L1 (NGG1 interacting factor 3 like 1): MaGeCK Score 6.24e-05
- NUP54 (nucleoporin 54): MaGeCK Score 6.36e-05
- MRPL50 (mitochondrial ribosomal protein L50): MaGeCK Score 6.79e-05
- SOX4 (SRY-box transcription factor 4): MaGeCK Score 6.8e-05
- PSD (pleckstrin and Sec7 domain containing): MaGeCK Score 7.18e-05
- HOXC5 (homeobox C5): MaGeCK Score 7.28e-05
- CNIH2 (cornichon family AMPA receptor auxiliary protein 2): MaGeCK Score 7.58e-05
- SMG7 (SMG7 nonsense mediated mRNA decay factor): MaGeCK Score 7.81e-05
- RTP2 (receptor transporter protein 2): MaGeCK Score 7.9e-05
- MCM3AP (minichromosome maintenance complex component 3 associated protein): MaGeCK Score 8.32e-05
- NUDC (nuclear distribution C, dynein complex regulator): MaGeCK Score 9.07e-05
- ZNF469 (zinc finger protein 469): MaGeCK Score 9.11e-05
- MARK3 (microtubule affinity regulating kinase 3): MaGeCK Score 9.16e-05
- SAMM50 (SAMM50 sorting and assembly machinery component): MaGeCK Score 9.61e-05
- ZFTRAF1 (zinc finger TRAF-type and ring finger containing 1): MaGeCK Score 9.76e-05
- AURKAIP1 (aurora kinase A interacting protein 1): MaGeCK Score 0.000105
- YBEY (ybeY metalloendoribonuclease): MaGeCK Score 0.000107
- RAPH1 (Ras association (RalGDS/AF-6) and pleckstrin homology domains 1): MaGeCK Score 0.000112
- BOD1L1 (biorientation of chromosomes in cell division 1 like 1): MaGeCK Score 0.000113
- HLA-DPB1 (major histocompatibility complex, class II, DP beta 1): MaGeCK Score 0.000114
- SCAMP5 (secretory carrier membrane protein 5): MaGeCK Score 0.000121
- GSS (glutathione synthetase): MaGeCK Score 0.000122
- SETD1A (SET domain containing 1A, histone lysine methyltransferase): MaGeCK Score 0.000124
- HBB (hemoglobin subunit beta): MaGeCK Score 0.000132
- ABCE1 (ATP binding cassette subfamily E member 1): MaGeCK Score 0.000132
- PRRC2C (proline rich coiled-coil 2C): MaGeCK Score 0.000146
- LRTM2 (leucine rich repeat transmembrane protein 2): MaGeCK Score 0.000148
- OR1L8 (olfactory receptor family 1 subfamily L member 8): MaGeCK Score 0.000151
- FUBP1 (far upstream element binding protein 1): MaGeCK Score 0.000159
- OSM (oncostatin M): MaGeCK Score 0.000164
- ST6GALNAC3 (ST6 N-acetylgalactosaminide alpha-2,6-sialyltransferase 3): MaGeCK Score 0.000166
- MUC5B (mucin 5B, oligomeric mucus/gel-forming): MaGeCK Score 0.00017
- TREM2 (triggering receptor expressed on myeloid cells 2): MaGeCK Score 0.000176
- PRKAR1B (protein kinase cAMP-dependent type I regulatory subunit beta): MaGeCK Score 0.000177
- TMCC1 (transmembrane and coiled-coil domain family 1): MaGeCK Score 0.000178
- ACAP3 (ArfGAP with coiled-coil, ankyrin repeat and PH domains 3): MaGeCK Score 0.000184
- KIAA0319 (KIAA0319): MaGeCK Score 0.000185
- ARSI (arylsulfatase family member I): MaGeCK Score 0.000197
- REG3A (regenerating family member 3 alpha): MaGeCK Score 0.000198
- CCDC157 (coiled-coil domain containing 157): MaGeCK Score 0.000218
- TMCO4 (transmembrane and coiled-coil domains 4): MaGeCK Score 0.000225
- CDH15 (cadherin 15): MaGeCK Score 0.000229
- THOC7 (THO complex subunit 7): MaGeCK Score 0.000234
- DENR (density regulated re-initiation and release factor): MaGeCK Score 0.000236
- SLC66A3 (solute carrier family 66 member 3): MaGeCK Score 0.000239
- ZNF93 (zinc finger protein 93): MaGeCK Score 0.000242
- TMEM131 (transmembrane protein 131): MaGeCK Score 0.000243
- MORN5 (MORN repeat containing 5): MaGeCK Score 0.000261
- CMTM4 (CKLF like MARVEL transmembrane domain containing 4): MaGeCK Score 0.000261
- NTN4 (netrin 4): MaGeCK Score 0.000262
- IPO13 (importin 13): MaGeCK Score 0.000265
- NUDT11 (nudix hydrolase 11): MaGeCK Score 0.000289
- ARMCX6 (armadillo repeat containing X-linked 6): MaGeCK Score 0.000303
- SIGLEC9 (sialic acid binding Ig like lectin 9): MaGeCK Score 0.000306
- IL6ST (interleukin 6 cytokine family signal transducer): MaGeCK Score 0.000315
- AKAP19 (A-kinase anchoring protein 19): MaGeCK Score 0.000333
- THOC1 (THO complex subunit 1): MaGeCK Score 0.000343
- HSPA5 (heat shock protein family A (Hsp70) member 5): MaGeCK Score 0.000346
- DMRT3 (doublesex and mab-3 related transcription factor 3): MaGeCK Score 0.000357
- COL11A1 (collagen type XI alpha 1 chain): MaGeCK Score 0.000364
- DNMT1 (DNA methyltransferase 1): MaGeCK Score 0.000388
- NATD1 (N-acetyltransferase domain containing 1): MaGeCK Score 0.000393
- GAK (cyclin G associated kinase): MaGeCK Score 0.000397
- FAM85B (family with sequence similarity 85 member B): MaGeCK Score 0.000399
- OR7A5 (olfactory receptor family 7 subfamily A member 5): MaGeCK Score 0.000412
- RHOA (ras homolog family member A): MaGeCK Score 0.00042
- OR56A1 (olfactory receptor family 56 subfamily A member 1): MaGeCK Score 0.00042
- CYSLTR1 (cysteinyl leukotriene receptor 1): MaGeCK Score 0.000424
- HCFC1 (host cell factor C1): MaGeCK Score 0.000426
- MORF4L1 (mortality factor 4 like 1): MaGeCK Score 0.000429
- C17orf107 (chromosome 17 open reading frame 107): MaGeCK Score 0.000433
- TARS1 (threonyl-tRNA synthetase 1): MaGeCK Score 0.000436
- GPR78 (G protein-coupled receptor 78): MaGeCK Score 0.00044
- KCNJ8 (potassium inwardly rectifying channel subfamily J member 8): MaGeCK Score 0.00044
- CYREN (cell cycle regulator of NHEJ): MaGeCK Score 0.00045
- SLC2A4RG (SLC2A4 regulator): MaGeCK Score 0.000458
- ARCN1 (archain 1 coat protein complex I subunit delta): MaGeCK Score 0.000461
- CNGA3 (cyclic nucleotide gated channel subunit alpha 3): MaGeCK Score 0.000466
- SLC45A1 (solute carrier family 45 member 1): MaGeCK Score 0.000468

Cells: LK-2 (Lung Squamous Cell Carcinoma Cell Line)
Setup: Drug Exposure, 6 Hours, AZD5576 (CDK9i) 3.0 µM
Phenotype: response to chemicals
